# CPC015 MCF7 6H-epirubicin hydrochloride-10.0

Organism: Homo sapiens
Source: Enrichr library LINCS L1000 Chem Pert
Set type: genes differentially expressed after treatment with a drug or compound
Resource: https://clue.io/

Up-regulated or higher (16):
- CPNE3 (copine 3)
- CCND2 (cyclin D2)
- ZNF862 (zinc finger protein 862)
- ZNF83 (zinc finger protein 83)
- COLGALT2 (collagen beta(1-O)galactosyltransferase 2)
- ADCYAP1 (adenylate cyclase activating polypeptide 1)
- PTMA (prothymosin alpha)
- CMTM6 (CKLF like MARVEL transmembrane domain containing 6)
- HS2ST1 (heparan sulfate 2-O-sulfotransferase 1)
- CASQ2 (calsequestrin 2)
- CPNE6 (copine 6)
- CHL1 (cell adhesion molecule L1 like)
- CLOCK (clock circadian regulator)
- ZNF821 (zinc finger protein 821)
- PIP4K2A (phosphatidylinositol-5-phosphate 4-kinase type 2 alpha)
- NRF1 (nuclear respiratory factor 1)

Down-regulated or lower (16):
CREBZF, FTCD, CALU, ARID3B, KIF14, FAM149B1, TRMT5, CHD7, ICAM1, B3GNT1, ADAMTS7, CCND3, SMNDC1, CARMIL1, FCER1G, ARHGAP32
